# CGA

Organism: Homo sapiens
Source: Harmonizome dataset LINCS L1000 CMAP CRISPR Knockout Consensus Signatures
Set type: gene perturbation
Association: gene-gene associations by differential expression of gene A following perturbation of gene B
Measurement: gene expression by L1000 assay

glycoprotein hormones, alpha polypeptide. The four human glycoprotein hormones chorionic gonadotropin (CG), luteinizing hormone (LH), follicle stimulating hormone (FSH), and thyroid stimulating hormone (TSH) are dimers consisting of alpha and beta subunits that are associated noncovalently. The alpha subunits of these hormones are identical, however, their beta chains are unique and confer biological specificity. The protein encoded by this gene is the alpha subunit and belongs to the glycoprotein hormones alpha chain family. Two transcript variants encoding different isoforms have been found for this gene. [provided by RefSeq, Nov 2011] (NCBI Entrez Gene Database, 1081)

Increased expression (249):
PRDX2, LOXL1, NFATC3, TFF1, DNAJA3, SLC6A8, CD40, ALDH1A2, KRT18, ALCAM, UBE2S, MAGEA3, TXNIP, HOXC6, HBB, FGFR1, KANK2, MBOAT7, SSBP2, TWF2, PBX1, AMDHD2, EIF5A, EEF1A2, PRMT1,
LY6D, ADAM10, SORD, CLU, BANK1, HERPUD1, POU2AF1, SMARCD2, PALLD, SLIT2, RETREG1, FABP4, TXLNA, IMPA2, HMG20B, NT5DC2, DLST, CAPNS1, SERPINB4, AQP3, ASF1B, RBM38, ACTB, GNA11, HNRNPA0,
MAPKAPK2, EIF4G1, CDIPT, MAGEA12, PTCH1, GSTT1, H1-0, GPI, RAD23B, FSTL1, CST3, EPHX3, UBE2I, XIC, FARSA, TFPI, IGFBP2, GANAB, TRIM28, LPCAT1, PSMC3, GPD1L, CD151, DIO2, ACP2,
RRBP1, SLC25A1, TSPAN13, PLEKHA5, CDC20, EIF4EBP1, USP7, TFF3, PDAP1, PRPF19, TCF4, FKBP10, PAK4, PRSS21, CARHSP1, RXRA, LTB, CPS1, P4HB, FPGS, GLTP, PDLIM2, MTCL1, NSMF, VCP,
MT1H, DHRS11, PRPF31, BIRC5, QPCT, MARF1, FBLN5, AP2M1, LIG1, MAGEB2, RNF187, OAZ1, POLG2, RPS6KA1, ATP6V1D, MYBL2, ADGRG6, MEX3D, CDC6, SIAH2, RBPMS, KRT1, CIRBP, COQ8A, ILK,
ITGBL1, UBE2M, ORC1, SERPINB9, RHCG, FLNA, MAGEA11, HYOU1, RBM3, CHMP7, ECI1, PBXIP1, LRBA, NCAPD2, MAGEA1, COL4A3, GNAI2, WDR1, RARRES2, AURKB, ATP6V0E2, TMEM204, TBL1X, PHB2, CASP2,
GOLM1, IRF8, IER2, ACTN4, SHMT2, SEL1L3, PAFAH1B3, SLC25A37, SMCO4, WASHC4, HOOK2, SERPINB3, GNG12, ZNF768, MS4A1, APEH, AKR1B10, CDK19, EMD, PPFIBP2, SDC4, STAT3, TAF15, CES1, FBL,
MINDY2, JCHAIN, NMU, CUX1, SPINT2, CACNB2, CEACAM5, METRN, KDELR1, UNG, NUCKS1, MSX1, CD81, TSEN34, RASA4, SLC24A3, CXCL6, TSR3, EEF2, ECM1, LIMCH1, TRH, FABP6, RFC2, ALDOB,
HOPX, SPATA2L, FOXO3, WNT5A, DENND4C, MARCHF8, BTBD3, XK, CARM1, RHOB, FCER2, MAGEA4, MRPS2, RUBCN, AKT1, PTBP1, ARF5, UBXN7, GCDH, ADGRE5, RALGDS, RNF167, ADCY3, DTWD1, FBP1,
ETFB, SLC35E1, ARNT2, THOC2, SPRR2B, EVA1B, GNPTAB, ALDOA, SFTPC, HLA-B, PIM2, EIF2S3, BAX, TLE5, TLCD3A, RRAS2, PGC, H1-10, CCDC22, ALDH3B2, ARG2, CD164, EIF4B, PCGF2

Decreased expression (250):
S100A8, GADD45A, HTRA1, S100A9, ANXA1, PTK2B, VEGFA, LCN2, SERPINB2, FABP5, IPO13, SNAI2, AOC1, CTSD, RPS4Y1, EVI2A, TIMM22, AKR1C2, PRKAR2B, RIDA, NUDT9, THBS1, KRT23, IFIT1, PECR,
ATF3, DEPTOR, PIEZO2, ZIC1, H2AC6, NAV3, IFI44, ARMCX1, FOS, FRMD4B, HDAC9, BAMBI, PLK2, ZNF706, PLPPR4, GGH, LYN, RNASE1, CXCL8, H2BC12, STEAP1, RGS1, PEG10, SYBU, SAMSN1,
ANXA4, PTPN7, VAV3, RGS4, GJA1, IFI44L, PLAAT4, BASP1, FAR2, NID2, SCGB2A1, COG7, TAGLN3, CD69, RALB, H1-2, SYNE3, H2BC5, STC1, DHRS9, CMAHP, ARL4C, OLFML2A, LGR5, AHR,
ITGAM, ELOVL5, ASRGL1, UBE2L6, PELI1, ENC1, IFRD1, NMRK1, FAM107A, MRPL13, RAB6B, SCPEP1, PKP2, CALB1, SFRP4, JAG1, MMP8, CDH1, MYO1B, REG1A, AKR1C1, TIPARP, CTH, PIR, SUPV3L1,
HPGDS, ITGB2, SGCE, MCTP1, AZIN1, ELOC, EBAG9, IGFBP6, PLK1, TCTA, TFPI2, APOD, POSTN, GRB7, RTN2, ATP1A2, ITM2A, FST, HOMER3, MINDY3, NOTCH1, MIR22HG, MRPL22, CXCL10, ADGRL2,
ICAM2, VSNL1, CNTN1, DNM1L, PLS3, ZFP36L2, HLA-DQA1, CDC42EP3, ELMO1, PTN, F2RL1, LTBP1, ACAT2, PTPRD, IER5, HSPA6, CGRRF1, GPNMB, AGAP1, RIPK2, NCOA2, ADM, AP3S1, KLF10, PSTPIP2,
LPAR6, ZFP36, ADGRF5, TEK, MYO1C, CD58, SIK1, EEF1E1, FAIM, SERPINF1, APOC1, FCGR2B, BEX1, SCD, CHP1, UCHL3, ASPA, TEX30, CHAC1, RALA, SH3BGR, UCHL1, NT5E, NPY, HSPA1A,
GPX2, FN1, SLC25A32, CLEC3B, RSAD2, REEP5, ITGA4, OSBPL1A, DYSF, TPPP3, ENY2, PITX3, SQLE, TRAPPC6A, GALNT1, RCBTB2, PNO1, AGTR1, NME5, ECM2, F3, ACTA2, DEFA4, TIAL1, SGK1,
PHLDA2, RARRES1, STARD13, RAPGEF3, HMGCR, PDGFD, AZGP1, RNF7, ZFAND1, ISG15, GEM, CUX2, PLAAT3, DPP4, PARP8, IDI1, PAK1IP1, EIF3H, MCAM, RPS27L, EIF4E2, LEFTY1, DYNLL1, OAT, GNG11,
PYCARD, MLLT3, ADCY1, CD4, RAI14, NCF4, SENP6, LCP2, LGALS1, C1orf54, SMYD3, PSMB9, SC5D, ARHGDIB, EFHD1, SRGN, BPHL, INAVA, WASL, GNMT, PLSCR1, YWHAZ, FOXC1, POLR2K, PADI2

Link: https://ncbi.nlm.nih.gov/gene/1081
